Organism: Homo sapiens
Source: Harmonizome dataset CMAP Signatures of Differentially Expressed Genes for Small Molecules
Set type: small molecule perturbation
Association: gene-small molecule associations by differential expression of gene following small molecule perturbation
Measurement: gene expression by microarray

Increased expression (100):
- ADAM28 (ADAM metallopeptidase domain 28)
- AGXT (alanine--glyoxylate aminotransferase)
- AKR1C4 (aldo-keto reductase family 1 member C4)
- ARG1 (arginase 1)
- ATP10B (ATPase phospholipid transporting 10B (putative))
- BICDL1 (BICD family like cargo adaptor 1)
- CACNB1 (calcium voltage-gated channel auxiliary subunit beta 1)
- CALB2 (calbindin 2)
- CAPN2 (calpain 2)
- CCL22 (C-C motif chemokine ligand 22)
- CD200 (CD200 molecule)
- CDH11 (cadherin 11)
- CHST4 (carbohydrate sulfotransferase 4)
- COL6A1 (collagen type VI alpha 1 chain)
- CYLD (CYLD lysine 63 deubiquitinase)
- CYTH4 (cytohesin 4)
- DCTN2 (dynactin subunit 2)
- DDX3Y (DEAD-box helicase 3 Y-linked)
- DGAT1 (diacylglycerol O-acyltransferase 1)
- DHX34 (DExH-box helicase 34)
- DNAJC28 (DnaJ heat shock protein family (Hsp40) member C28)
- DUSP13B (dual specificity phosphatase 13B)
- ECE1 (endothelin converting enzyme 1)
- ELOVL2 (ELOVL fatty acid elongase 2)
- EMP1 (epithelial membrane protein 1)
- ERCC2 (ERCC excision repair 2, TFIIH core complex helicase subunit)
- ERG (ETS transcription factor ERG)
- FABP7 (fatty acid binding protein 7)
- FGF16 (fibroblast growth factor 16)
- FKRP (fukutin related protein)
- FN1 (fibronectin 1)
- FSHB (follicle stimulating hormone subunit beta)
- GFER (growth factor, augmenter of liver regeneration)
- GJD2 (gap junction protein delta 2)
- GK (glycerol kinase)
- GNAT2 (G protein subunit alpha transducin 2)
- GYG2 (glycogenin 2)
- HCLS1 (hematopoietic cell-specific Lyn substrate 1)
- HIVEP3 (HIVEP zinc finger 3)
- HOXB3 (homeobox B3)
- ICOS (inducible T cell costimulator)
- IFNW1 (interferon omega 1)
- IL1RN (interleukin 1 receptor antagonist)
- IRF4 (interferon regulatory factor 4)
- KCNA5 (potassium voltage-gated channel subfamily A member 5)
- KCNJ5 (potassium inwardly rectifying channel subfamily J member 5)
- KIR3DX1 (killer cell immunoglobulin like receptor, three Ig domains X1 (pseudogene))
- KLHDC8A (kelch domain containing 8A)
- LAMA2 (laminin subunit alpha 2)
- LGALS8 (galectin 8)
- LINC00574 (long independently transcribed non-coding RNA 574)
- LLPH (LLP homolog, long-term synaptic facilitation factor)
- LZTS3 (leucine zipper tumor suppressor family member 3)
- MCAM (melanoma cell adhesion molecule)
- MINK1 (misshapen like kinase 1)
- MLXIPL (MLX interacting protein like)
- NIPAL3 (NIPA like domain containing 3)
- NOX5 (NADPH oxidase 5)
- NR6A1 (nuclear receptor subfamily 6 group A member 1)
- OR1A1 (olfactory receptor family 1 subfamily A member 1)
- PAX2 (paired box 2)
- PAX3 (paired box 3)
- PAX8 (paired box 8)
- PBXIP1 (PBX homeobox interacting protein 1)
- PDGFRB (platelet derived growth factor receptor beta)
- PLTP (phospholipid transfer protein)
- PLXNB3 (plexin B3)
- PRUNE2 (prune homolog 2 with BCH domain)
- PRY (PTPN13 like Y-linked)
- PTK7 (protein tyrosine kinase 7 (inactive))
- PVRIG (PVR related immunoglobulin domain containing)
- PXDC1 (PX domain containing 1)
- RAPGEF5 (Rap guanine nucleotide exchange factor 5)
- REEP2 (receptor accessory protein 2)
- RFXAP (regulatory factor X associated protein)
- RGSL1 (regulator of G protein signaling like 1)
- RPL3L (ribosomal protein L3 like)
- RPS4Y1 (ribosomal protein S4 Y-linked 1)
- RRP8 (ribosomal RNA processing 8)
- RUNX1 (RUNX family transcription factor 1)
- SCN4A (sodium voltage-gated channel alpha subunit 4)
- SGCD (sarcoglycan delta)
- SLC9A8 (solute carrier family 9 member A8)
- SPOCK3 (SPARC (osteonectin), cwcv and kazal like domains proteoglycan 3)
- STAT2 (signal transducer and activator of transcription 2)
- SYNPO (synaptopodin)
- TACC1 (transforming acidic coiled-coil containing protein 1)
- TBXA2R (thromboxane A2 receptor)
- TGFA (transforming growth factor alpha)
- THBS1 (thrombospondin 1)
- THRB (thyroid hormone receptor beta)
- TMC6 (transmembrane channel like 6)
- TRIM29 (tripartite motif containing 29)
- UBA6 (ubiquitin like modifier activating enzyme 6)
- VAMP1 (vesicle associated membrane protein 1)
- WNT10B (Wnt family member 10B)
- WSCD1 (WSC domain sialate O sulfotransferase 1)
- YBX3 (Y-box binding protein 3)
- ZNF37BP (zinc finger protein 37B, pseudogene)
- ZNF862 (zinc finger protein 862)

Decreased expression (100):
- ACTG2 (actin gamma 2, smooth muscle)
- ACTL8 (actin like 8)
- ADM (adrenomedullin)
- ALKBH4 (alkB homolog 4, lysine demethylase)
- APLP1 (amyloid beta precursor like protein 1)
- ARID3B (AT-rich interaction domain 3B)
- BAHCC1 (BAH domain and coiled-coil containing 1)
- BLNK (B cell linker)
- BMP10 (bone morphogenetic protein 10)
- C1orf159 (chromosome 1 open reading frame 159)
- C22orf46P (chromosome 22 open reading frame 46, pseudogene)
- CACNA1H (calcium voltage-gated channel subunit alpha1 H)
- CALML5 (calmodulin like 5)
- CCDC68 (coiled-coil domain containing 68)
- CCDC71 (coiled-coil domain containing 71)
- CDC42EP1 (CDC42 effector protein 1)
- CFAP70 (cilia and flagella associated protein 70)
- CHKB (choline kinase beta)
- CHRM3 (cholinergic receptor muscarinic 3)
- CLCN2 (chloride voltage-gated channel 2)
- CLDN1 (claudin 1)
- CLSPN (claspin)
- CLSTN2 (calsyntenin 2)
- CNTFR (ciliary neurotrophic factor receptor)
- CRIP1 (cysteine rich protein 1)
- DENND4A (DENN domain containing 4A)
- DNAL4 (dynein axonemal light chain 4)
- DNMT3A (DNA methyltransferase 3 alpha)
- DYSF (dysferlin)
- EGFL7 (EGF like domain multiple 7)
- EPB41L5 (erythrocyte membrane protein band 4.1 like 5)
- ERMAP (erythroblast membrane associated protein (Scianna blood group))
- ERN2 (endoplasmic reticulum to nucleus signaling 2)
- FAM184A (family with sequence similarity 184 member A)
- FBXL7 (F-box and leucine rich repeat protein 7)
- FBXO22 (F-box protein 22)
- GNG7 (G protein subunit gamma 7)
- H1-3 (H1.3 linker histone, cluster member)
- H1-4 (H1.4 linker histone, cluster member)
- H2AC18 (H2A clustered histone 18)
- HNRNPA3P1 (heterogeneous nuclear ribonucleoprotein A3 pseudogene 1)
- HOXA4 (homeobox A4)
- HOXB2 (homeobox B2)
- HOXC5 (homeobox C5)
- HOXC8 (homeobox C8)
- IL12RB1 (interleukin 12 receptor subunit beta 1)
- INKA2 (inka box actin regulator 2)
- JHY (junctional cadherin complex regulator)
- KCNN2 (potassium calcium-activated channel subfamily N member 2)
- KLF3 (KLF transcription factor 3)
- KPNA5 (karyopherin subunit alpha 5)
- KRT15 (keratin 15)
- LHPP (phospholysine phosphohistidine inorganic pyrophosphate phosphatase)
- LIN7B (lin-7 cell polarity scaffold B)
- LONRF3 (LON peptidase N-terminal domain and ring finger 3)
- MBTD1 (mbt domain containing 1)
- MCOLN1 (mucolipin TRP cation channel 1)
- MMP9 (matrix metallopeptidase 9)
- MOB3B (MOB kinase activator 3B)
- NCALD (neurocalcin delta)
- NFKBIB (NFKB inhibitor beta)
- NKAIN1 (sodium/potassium transporting ATPase interacting 1)
- NYNRIN (NYN domain and retroviral integrase containing)
- PLA2G3 (phospholipase A2 group III)
- PLCD1 (phospholipase C delta 1)
- PLEKHA6 (pleckstrin homology domain containing A6)
- PLEKHB1 (pleckstrin homology domain containing B1)
- PRKAA2 (protein kinase AMP-activated catalytic subunit alpha 2)
- PRR4 (proline rich 4)
- RAB36 (RAB36, member RAS oncogene family)
- RAD54L2 (RAD54 like 2)
- RCAN3 (regulator of calcineurin 3)
- RNF125 (ring finger protein 125)
- RPAP1 (RNA polymerase II associated protein 1)
- RPL10L (ribosomal protein L10 like)
- RPS14P3 (ribosomal protein S14 pseudogene 3)
- SLC25A40 (solute carrier family 25 member 40)
- SLC5A5 (solute carrier family 5 member 5)
- SLC8B1 (solute carrier family 8 member B1)
- SLPI (secretory leukocyte peptidase inhibitor)
- TAB1 (TGF-beta activated kinase 1 (MAP3K7) binding protein 1)
- TARP (TCR gamma alternate reading frame protein)
- TBC1D19 (TBC1 domain family member 19)
- TENT5C (terminal nucleotidyltransferase 5C)
- TLR2 (toll like receptor 2)
- TMEM158 (transmembrane protein 158)
- TNS2 (tensin 2)
- TOM1 (target of myb1 membrane trafficking protein)
- TRAPPC14 (trafficking protein particle complex subunit 14)
- TRPV6 (transient receptor potential cation channel subfamily V member 6)
- UBQLN4 (ubiquilin 4)
- UNC13B (unc-13 homolog B)
- UNC93B1 (unc-93B1 regulator of TLR signaling)
- VIM (vimentin)
- XDH (xanthine dehydrogenase)
- ZC3H3 (zinc finger CCCH-type containing 3)
- ZDHHC11 (zDHHC palmitoyltransferase 11)
- ZNF484 (zinc finger protein 484)
- ZNF552 (zinc finger protein 552)
- ZSCAN2 (zinc finger and SCAN domain containing 2)

Gene list: bromopride-3617
